Gene list: GPR133 knockdown 96h A375
Species: Homo sapiens
Database: Enrichr library L1000 Kinase and GPCR Perturbations
Set type: genes differentially expressed after knockdown, knockout, mutation or overexpression of the named gene
Resource: https://clue.io/

Up-regulated or higher (300):
TMEM134, ALDOC, EOGT, GABRR1, TEX41, TTC38, KIR2DS1, PRODH, CSN3, NPHP1, PEX12, PACS1, ATXN3L, OR2H2, PHLDB1, PRDM5, KIR3DL3, GOLGA5, CTAGE1, SLPI, CLEC4A, GRM3, STAU1, PPP4R4, NRG1,
RBFA, KHDRBS1, DNAJC28, RARB, CUL3, XAB2, GLE1, SPTBN5, FETUB, LOC729164, CXXC1, ACTR6, FOXRED2, SLC4A7, GPKOW, H2AC15, HTR7, USP53, MTHFS, CNBP, ZEB1, C9ORF38, CPT2, KCNA1, ST8SIA3,
BMS1, EXT1, NIPSNAP2, PTTG2, DIAPH3, ARL14, PTP4A1, TMEM186, TEX13B, PSG11, FCGR2B, H3C1, MATR3, HNRNPA3P1, NUP188, OR6A2, TAS2R8, FIP1L1, ADGRG3, HERC4, MRPL58, DENND6B, NR6A1, TSHZ2, GNPDA1,
LRRC40, KRTAP5-9, CEACAM3, SEC31A, PRO2964, DACT1, MAP3K20, DCTN1, MAP7D3, ATF4, CD93, PMM2, CNGB3, CDKL1, CHAD, CBLC, TMSB4Y, TAS2R16, MAML3, DAG1, VCPKMT, LCOR, XPNPEP3, CLCN4, SCFD1,
CCNF, THAP9, LUZP1, AP1S1, PTRH2, AEN, LMO7, HOXA4, DSPP, ERC1, POU3F4, COBL, TTTY2, GNG5, BFSP1, IL17RA, SIPA1L1, CHEK2, GNAT2, INHBA, RABL3, TAF13, SNU13, RBM22, ADAM7,
SCNN1D, PSMD9, PRPSAP1, DNAJC4, IFT20, GATD3, ATG2B, MED6, TEX12, B4GALT6, AAR2, ANKRD1, BPY2, SHARPIN, GARNL3, ADH6, MTMR10, PCDH11X, MRPL39, COL8A1, CLASP2, KCNV2, PURG, GOSR2, ADK,
RPS6, ZNF614, STRN, CTNNAL1, CNIH3, HS3ST3B1, GTF3C1, GJA9, CEBPZ, ENTPD3, MAGOH2P, MTMR14, CACNG5, MMP16, C1orf105, LSG1, TRMT5, IPO7, ACSL4, DRC11, PAK4, NDEL1, OR2W1, IFNA16, CNNM1,
CCT8, BMERB1, FNDC11, UPF1, MAP3K14, ZNF549, PDPR, SLC25A22, GDI2, POLG2, IL1RAPL2, RPL7, RGL1, GFRA2, NDUFAF3, LRRC42, LINC00652, TRDMT1, SUPT6H, CHD2, ULK4, ATP5PF, TACR1, SNX6, KCNH4,
GABRB1, CST5, HECW1, DDX27, SARS2, XCR1, EYA3, ZNF280A, ZCCHC4, OS9, PITPNA, PSMC5, ACTMAP, RAP1GDS1, TRPC3, SLC14A2, H2AC16, SPTAN1, LOC100294145, PRKG2, CHD4, LOC730227, GK2, OR7C1, NOL11,
TNNI3K, PPP4R3B, NUDCD3, SREBF2, LGALS4, CHRNE, RPS28, BMP10, RUNX2, LOC100507164, LOC100506935, FUT4, C5AR2, OR2B6, BCL2L11, SLC26A6, GRIP1, NUDT7, SUB1, NR5A2, HOXB8, H2AP, GGA3, CASZ1, CCL16,
RECQL5, ACVR1B, GNB3, OR2B2, FN3K, LINC01558, ST7L, MBD1, TIMM17A, KRT35, DDT, JMJD6, LINC00588, HRH4, LILRB5, RPL23, DAPK3, GZMM, ERG28, ASIC4, MTMR4, ELOA, PTPN14, GPX5, MS4A5,
C11orf58, RNH1, MCF2, SEMA6A, SBNO1, IGLV4-60, TRPM6, NUP98, TOP3A, TMEM94, BRMS1, ADAM30, RNF40, TUBA1C, EFNA2, IGHG1, CALU, UNC5C, DIS3, NSUN7, DGUOK, URB1, STK17B, BLTP1, SMG6

Down-regulated or lower (300):
AAK1, ABCB9, ABHD3, ADAM10, ADGB, ADGRV1, AFF1, AFF2, AFTPH, AGBL2, ANKRA2, ANKRD2, ANKRD27, APBA3, ARF1, ARHGAP33, ARMC8, ASMTL, ATF7IP, ATP12A, ATP2C1, ATP8B3, ATRNL1, AURKB, AVL9,
BABAM1, BIN3-IT1, BMP3, CAB39, CACNB3, CALML4, CARF, CCNJ, CD40LG, CD46, CDC25B, CDC73, CDKN1C, CENPS, CERS2, CFAP44, CHFR, CHRD, CLPS, CLSTN1, CMAS, CMKLR1, CNOT1, COA4, COL4A6,
COPG2IT1, CSAD, CSH2, CTF1, CTNS, CTRB2, CYCS, CYP11B1, CYP2B7P, CYSLTR2, DESI2, DFFA, DGKG, DGKQ, DIP2C, DLG1, DLGAP2, DNAI7, DNM1, DOCK1, DOK3, DTX2, DZANK1, E2F8, EDEM3,
EEF1E1, EFEMP2, EFHD2, EML2, EML4, ERCC3, ERCC6L, EXT2, FAM149A, FBXO38, FGF3, FGF4, FKBP4, FLT3LG, FMNL1, FOXD3, FOXH1, FOXI1, FZR1, G3BP2, GABRG3, GALNT1, GALNT14, GFM1, GHRHR,
GIT1, GLYR1, GNA14, GOLGA2P5, GON4L, GPR173, GPRIN2, GRAP2, GRIN2D, GSK3A, H2AC18, HCP5, HHIPL2, HOXA5, HPSE, IFT122, IFT22, IGLV6-57, IKZF4, IL27RA, IL3, INPPL1, INTS5, IQSEC1, IRF3,
JAK3, JAKMIP2, KANK2, KCNC1, KCNJ8, KCNS3, KIAA1661, KIF13A, LDLRAD4, LIM2, LIMS2, LINC00260, LINC03124, LOC100130354, LPAR6, LPP, LRP10, LTC4S, MAD2L1BP, MAN2A2, MAP2K1, MARK4, MBNL1, MCM7, MFAP2,
MFN1, MFSD6, MIA2, MID2, MIF, MINDY2, MIR600HG, MKNK1, MKRN3, MLNR, MLXIP, MLXIPL, MNAT1, MOGS, MRPL13, MTCL2, MYH2, MYH8, NEBL, NEK9, NEUROG3, NGDN, NKX6-1, NPDC1, OAZ1,
OAZ3, OBSL1, ODR4, OR3A2, OR7A10, PANK4, PAPOLG, PAPPA2, PARVA, PAXIP1, PBOV1, PDE3B, PDE4A, PDIA2, PEG10, PF4V1, PGAP6, PHIP, PLA2G4A, PLD1, PLEKHA1, PLEKHM1, PLPP1, PLSCR2, PNMA2,
POLR1G, POLR2J4, PPFIA3, PPP2R3B, PPP2R5A, PSG3, PSMB8, PSMD7, PSRC1, PTAFR, PTPRB, PTPRS, PVT1, RAB3A, RAB3D, RAD23A, RAI2, RANBP10, RBP3, REST, RFC4, RHBDD3, RHEB, RMND5A, RMND5B,
RNF128, RNPEPL1, RPH3AL, RPL13P5, RPN1, RREB1, RTN2, RTN4, SAP30, SAR1B, SCN3B, SDHAF1, SERGEF, SGCE, SGPP1, SH3BP1, SLC2A4, SLC38A2, SLC44A4, SLC48A1, SLC67A1-AS, SLC6A4, SLC7A5, SLCO1B3, SMPD1,
SND1-IT1, SNTB2, SORL1, SPEF1, SPG7, SPRY1, SRSF4, STK38, TAF4, TAPBPL, TARBP1, TARBP2, TBC1D10B, TBL1X, TEX11, TFDP3, TIAL1, TM6SF1, TMEM156, TMSB10, TNFRSF21, TOGARAM1, TRADD, TRBC2, TTC27,
TTLL3, TYW1, UEVLD, UPK3B, USP34, UTF1, VENTXP1, VHL, VPS45, VPS54, XIST, YEATS2, ZFTA, ZMYND11, ZNF257, ZNF3, ZNF41, ZNF43, ZNF468, ZNF484, ZNF613, ZNF692, ZNF701, ZNF813, ZSCAN32
